BD-62-ZF67_0.1uM
Homo sapiens, Harmonizome dataset NIBR DRUG-seq U2OS MoA Box Gene Expression Profiles

Dose=0.1uM, Halobetasol Propionate, Antiinflammatory Drugs targeting NR3C1 (Novartis, 6918178)

Link: https://pubchem.ncbi.nlm.nih.gov/compound/6918178
Set type: drug perturbation
Association: gene-drug perturbation associations by differential expression of gene following drug perturbation
Measurement: gene expression by RNA-seq

Increased expression (36):
SCNN1A, SH3BP4, PPDPF, MT2A, TRIM56, RBM3, PHPT1, SERPINE1, MT1E, TRAP1, SAA2, DDIT4, BATF, LSM7, PER1, GMPR, KRT18, MYL6, RPL37A, LGALS1, HSPB1, SNRPA, MYL2, RPL31, CASTOR1,
RPS5, SF3B6, CRYAB, MFAP2, MMADHC, DHPS, CCNB1, NDUFA10, MYL9, CPNE2, NNMT

Decreased expression (13):
CC2D1B, KRTAP2-3, DALRD3, JPT1, TXNL4A, ERN1, IER3, MRPL14, RASSF1, LTAP1, ECI2, TPST2, PSMD9
